GPR137 knockdown 96h HEPG2
Homo sapiens, Enrichr library L1000 Kinase and GPCR Perturbations

Set type: genes differentially expressed after knockdown, knockout, mutation or overexpression of the named gene
Resource: https://clue.io/

Up-regulated or higher (300):
FRMD8 USP49 CHRNB4 FKBP4 FOXE3 CYLC2 HRH4 GPD2 OSBPL7 LGALS13 ADRA1A LOC100129648 HTR4 GP5 STRA6 ATP2B3 CORO7 GPR135 GPR39 RPS18 PRKCE RYR2 RAN FKBP6 PFN1
KCNA4 INTS7 RAB35 MAPK4 PTPN12 PRSS53 SYT2 ZW10 SLC4A7 ZNF552 CFL1 DNAJC24 SLC25A31 TGM2 SDHAP1 ADGRV1 FLJ20712 CCDC70 ACADVL ZNF343 ARL15 ZNF221 DPYSL2 TIMP1 SLC39A9
TMEM94 LRRC36 CDC5L SDC1 CTIF BORCS8 MC2R PPIA ANKRD55 SLC25A42 CCDC57 SBSPON SYNJ2BP PLEKHA8P1 CBL RPS4X CRABP1 INF2 SARS1 FAM182A A2M TMSB10 ACKR5 HES2 RBMXL2
SENP6 SPRYD7 STAMBPL1 RASSF8 ERICH1 TBX4 ALDOAP2 NDST3 SLC38A1 PREX2 WDR77 ADCY10 GRIK2 B3GNT4 FAM186A KRT23 SPACA1 ANP32CP GJA8 NDUFA9 GNAO1 KIF26B HIPK3 HOXD9 CYLC1
GTPBP10 FAM110D SCN11A PEG10 MECR AP4E1 METTL16 PCYT1B VAC14 SSX7 RAB3D ACOT8 CPE BTG4 ENOX2 HS6ST1 ALLC CSF1 DRD3 MAST2 KIAA1654 IRGC CLEC4E FASTKD4 FILIP1L
USP29 EXOC2 SH3PXD2A DPF1 RPS23 MCF2 IL10 RPS3 SLC25A14 RARB LDHAL6B MSRA OR1E1 CCDC28B DRG2 KCNC2 HIF3A MIER2 ADAM5 RGCC APEX1 PSORS1C1 UBQLN3 SDHA AFF3
MRPL13 NCKIPSD ULK4 LOC100127886 SOX30 NPHP1 MTNAP1 CAMK2N1 CCDC144A NPTX2 C14ORF56 KNL1 POU1F1 DLGAP4 TSPY1 LOC100129250 ZNF407 MSL3 ADAM20 SLC9A5 SPTBN2 ACSBG2 JPH2 CDK5R2 WWP2
MLNR TEX12 RARS2 DHX34 SLC25A6 OR7E24 FOXP3 CHRNA6 PPEF2 MAPRE3 SOS2 OXCT1 ARMC9 SPO11 GPR25 PPP5C CARD10 NECTIN1 RPL39 CEP250 B3GALT2 HERC3 RNF6 OR3A2 AVPR1A
DENND1B SYDE1 PPARA HCN2 OBP2A ZNF528 ATP6V0A2 LINC00837 IDH1 NFKBIE FNDC3A RAX TRMT44 ZNF480 PLOD3 WDR44 TOP3A CTAGE1 CT62 SLC25A30 FBXO38 ST3GAL2 ADAMTS20 MYOG PSPN
FAM182B SLC25A17 EFNA2 RPSA GOLGA6A DPY19L2P2 CDC14A DKKL1 ATP8B3 LINC00474 ZBTB35 SLC18A3 OR2B6 ZNF550 HTR6 RAVER2 PRKAR1B NDUFA13 ADGB NUDCD3 FBXO22 GNAT3 TRIM48 BSG SIX5
GUCA1A LATS1 SPATA6L DNAJB6 EEF1A1 NT5M ZBTB33 LHX5 GPR85 FAM224A PIK3R4 PRPS1L1 RPL23A MYBPC3 TBKBP1 LTB4R2 AKIRIN2-AS1 MYCNOS RPL32 PAAF1 MAPK8 PDCD1LG2 EXTL3 ASS1 KRT37
MAGEB3 EXOSC4 CYTH3 GABRR2 TAOK2 NKX2-5 TRPC6 SLC6A2 PRORP PPP2R1B KIF16B ARHGAP28 RHEB ESRRA FBXW11 ZNF234 CCDC82 ASB4 DYRK1B FBXL18 SPTLC3 TRBC2 FAM131B RGS7 GDF11

Down-regulated or lower (300):
ABCC8, ABHD11, ANAPC2, ANKHD1, ANKRD40, AOC2, AP5S1, APC, ARHGEF12, ARIH1, ASB6, ATAD2B, ATF7IP, ATG13, B4GALT7, BBS1, BCAS4, BCL2L11, BICRAL, BMP3, BNIP1, BTBD7, BTN2A3P, C13ORF41, C1orf35,
C2orf42, CACNG5, CAPN5, CCDC85C, CCDC93, CCNE1, CCNT2, CDH22, CHRD, CIZ1, CLCN3, CLK4, CLOCK, CLTC, CNBP, CNPPD1, COLQ, CPLANE1, CRX, CRY2, CYP20A1, CYP2A7P1, DAB1, DALRD3, DENND6B,
DHRS12, DLGAP2, DLX4, DNAJB2, DNAJC16, DPY19L1P1, DRC4, DVL3, EED, ELK4, ELP6, EMX1, EPO, ERMP1, EXO5, FAABTP, FAF2, FAM120A, FAM193B, FLCN, FLT3LG, FOXJ2, FUBP3, G6PC2, GABRG2,
GABRG3, GALR1, GARNL3, GBF1, GDF15, GDPD3, GLB1L, GLRA1, GMEB1, GOLGA1, GPATCH4, GPR107, GPR37L1, GPR50, GPR75, GRIK1, GRM1, GRTP1, H2AP, H3C1, H3C3, HFE, HGC6.3, HNF4A, HPS4,
HS1BP3, HSD17B1, HSPA5, HUWE1, IAPP, IDUA, IER3IP1, IKZF5, IL17RC, INSRR, IQCK, JAK3, KBTBD4, KCNAB3, KIAA0509, KIF25-AS1, KIR2DS1, KIR3DL3, KLHL22, KPNA1, KREMEN2, LARGE1, LILRA1, LILRP2, LINC00574,
LMF2, LOC100131532, LOC100507619, LOC399491, LOC644450, LOC730227, LPAL2, LPP, LRTM1, LUC7L2, MAML1, MAP3K12, MAP3K13, MAU2, MCC, MGA, MIP, MKRN3, MKRN7P, MON2, MRPS18C, MSH4, MTHFR, MTMR10, MTMR8,
MYNN, NACA, NACA4P, NAGLU, NEUROD2, NEUROG1, NFKB2, NOP14-AS1, NOS1, NPTXR, NRF1, NRG2, NRL, NSD1, NUP133, OGA, OMP, OR12D2, OR2H1, OR2S2, OXA1L, P2RY4, PARP6, PAX3, PCDHA2,
PDC, PDIA6, PGGT1B, PHEX, PHF20L1, PIK3C3, PISD, PLA2G2E, PLEKHF1, PNLIPRP1, POLQ, POMT1, PPARGC1A, PPCDC, PPIB, PPIP5K1, PPP1CB, PPP3CB, PRAMEF12, PRDM11, PRMT2, PRMT2IP, PRPF18, PRR14, PSG11,
PSMC3IP, PSMD9, QTMAN, R3HDM1, RAB33B, RAB3GAP1, RAB7A, RACK1, RANBP10, RASA3, RBM22, RBP3, RECQL4, REPS1, RETREG2, RHBDL1, RIF1, RMND5A, RMND5B, RORB, RPL36A, RPL7, RPS14, RPS27A, RREB1,
S100A5, SBNO1, SCLY, SFI1, SHH, SHMT1, SIRAL2, SLC12A3, SLC22A2, SLC45A2, SLC52A1, SLC5A5, SMIM7, SMNDC1, SNUPN, SOX1, SP3, SPI1, SQSTM1, SRSF1, SSTR5, STAM2, STK24, SUPT7L, TAB1,
TAF1B, TAF5L, TBC1D10B, TBC1D19, TBR1, TBX21, TEX13B, THPO, TIMELESS, TMEM183A, TMLHE, TNFSF11, TOB2, TOE1, TP53AIP1, TPRA1, TRAF3, TRD, TRPC7, TRPV1, TTC12, U2SURP, UAP1L1, UPK3A, URI1,
VAX2, VDAC1, WASHC5, WDFY3, WDR73, WNT16, WNT8B, YIPF4, YY1, ZBTB14, ZBTB24, ZBTB40, ZBTB48, ZDHHC6, ZIC4, ZNF142, ZNF205-AS1, ZNF484, ZNF518A, ZNF639, ZNF764, ZNF778, ZNF79, ZSCAN26, ZZEF1
